Organism: Homo sapiens
Source: Harmonizome dataset LINCS L1000 CMAP CRISPR Knockout Consensus Signatures
Set type: gene perturbation
Association: gene-gene associations by differential expression of gene A following perturbation of gene B
Measurement: gene expression by L1000 assay

Increased expression (250):
LTF SCGB1D2 TCN1 PCNA SCGB2A2 CHI3L1 S100A8 MT1M CXCL5 SERPINB9 S100A12 SLC38A1 VAMP1 S100P AKR1C3 GZMB PUF60 NNMT OLFM4 CLC POLE2 CCNB1 VCAM1 EIF1AY SRC
SRGN MET UGT2B28 SLC1A1 DCK SERPINA1 CXCL6 NCK1 VTCN1 CXCL1 ALDH1A1 YTHDF1 LEPR KRT14 NTS CSF2RB RGS13 GRIA2 CCL4 GZMA JCHAIN MRPS30 SERPING1 PRF1 SLCO4A1
KDM5D C1S PCCB CFB KRT15 CFI EPS8L2 STAT4 COMP TRIB3 CXCL8 CLPX SLCO1B3 CFH MKKS GZMH TFF3 KRT17 DUSP2 IFITM2 GABRP FCGR3B ANXA1 TNFAIP6 SLC30A1
LCK IFITM1 CDS2 MAP7 ALDH2 CEACAM7 COPS7A CCN2 PI3 SORBS2 DSG3 GGH EFHD1 VRK2 MT1F CIAPIN1 CD38 ID4 POU2AF1 INHBA ZDHHC13 PTPRD MS4A1 TPM2 CENPE
SLC2A10 CD8A FCER1A APOL1 GLA SYBU AZGP1 HAT1 SERPINB5 DDX3Y ITM2A CPS1 KLRD1 GAS1 SLC35G2 CXCL12 GTPBP8 SERPINB1 MZB1 TNFRSF17 ATP10A MRPS28 PTS MYBL1 MMP7
MT1X CD69 HSD11B1 PID1 PTGDS WNT5A TXNDC9 MFGE8 KLRK1 MSN BCL2L14 CST7 RPIA MDFIC KDM7A CSGALNACT1 SLAMF7 ABCB1 PLCB4 HAS2 G0S2 GCA HMG20B NKG7 PRTN3
RARRES2 PPP2R3C GZMK SLC7A5 TFF1 MMP1 CA2 USP6NL CD59 PDE6D CRNKL1 ADIRF PRG2 TMEM14A FGB RARRES1 GNLY RIMS3 XRCC4 SLC25A13 DEPTOR ARMCX6 SERPINA3 CEACAM5 CBFB
SLC38A2 SRSF6 KRT13 BMP6 CYBA SOX17 RCAN1 PAPSS1 SUB1 NTRK2 CPB1 SELENBP1 IL15 LGR5 GBP1 CEACAM6 EEF1A2 GALNT1 SCGB2A1 KLK10 KRT19 MMP10 PLSCR4 NAT1 RCHY1
TSPO NDRG2 CD2 AEBP1 EHD3 PPIF PSAT1 KRT20 HCLS1 TRIM13 CFHR2 IPO5 IFNG SAMSN1 PDE4D NXT2 TUBA4A NAB1 MMP9 ADO ASRGL1 TAF5 LYZ SLC39A14 MNAT1
TBC1D31 THBD MX1 HSPA14 HMGCS2 IL13RA1 PLAU CP FCER1G IDH3B AMMECR1 ESR1 LY96 AK5 JMJD6 GLYAT DLGAP5 TM6SF1 KCTD14 CXCL13 CHAC1 WDR41 COX17 SMAD7 DDX10

Decreased expression (249):
MEIS1, DKK1, EPCAM, GUSBP3, MGP, CAMK2N1, NUSAP1, GNAS, PRPF4, NPIPB3, PRSS8, PEG10, COG7, ZNF652, MDK, TMT1A, H2AC25, AKR7A2, EDNRA, ACTG2, ZNF160, PBX3, DEFB1, PRKAR2B, RAB4A,
L1CAM, IRS2, GREB1, FLNA, GDE1, MEN1, NID1, ASS1, MEIS2, PDGFC, ITPK1, ZNF721, IFI6, PLPPR4, DMD, PYCARD, CADM1, ATP2B4, SLC25A6, THBS1, TUBB2B, PEG3, CAST, GULP1, TUBA1A,
P4HB, MOXD1, PNMA1, TMC5, GNS, PKD1P1, SLC31A1, CDH1, SOBP, GTF2H2B, TYRP1, DEGS1, CTSH, TBC1D8, SOAT1, SMPDL3A, CALML5, RNPS1, ZKSCAN1, DDR2, NOTCH2NLA, CLDN4, SMC1A, EMX2, TBX2,
TCTA, PRR11, GSTM3, CD36, ABHD2, LAPTM4B, C2CD5, NDUFB1, TMX4, EIF2S3, FXYD3, CDS1, F13A1, MCCC1, CHKB, LYPD1, SMS, PALMD, RAB25, NR4A2, SURF1, CITED2, SPINT1, CPVL, PUDP,
RSL1D1, PLA2G2A, DPYD, PGAP6, ATP8B1, ALDH1A3, PRUNE2, PLD3, ACOT9, GTF2H3, EPS8, CLU, SFTPC, F2R, ARHGAP6, PIEZO2, TFAP2C, NXN, PLN, SPATS2L, ZNF611, TSEN2, LGALS3BP, MICAL1, TIMM9,
PDZD2, CD44, RRAGD, CA6, BST2, NEDD9, TNIP1, HILPDA, NPM1, MAOA, ARPP19, AKR7A3, LCP1, SFRP1, FJX1, BPIFA1, PI4KA, TMEM158, ALAD, SFTPA2, TRIOBP, HAUS2, ALDH1A2, HSPA8, CHGA,
ME2, PAPSS2, PHC3, RFC2, REV3L, MID1IP1, LRRC37A3, EML1, ARL6IP1, PHLDA2, RPL26, NPIPA1, IL13RA2, PRB4, PAEP, FBXW4, NVL, RPL36, ADAM9, GEM, ARHGAP29, DIP2A, LMO3, KRT1, BMPR1A,
JPT1, AFF1, GSDME, MAGEA3, COL9A3, LRRC17, CNTN1, ENC1, ATP6V1G1, EFCAB11, ARID5B, ZNF217, FILIP1L, PCSK1N, LRRN3, NEAT1, MAB21L1, TPPP3, DUSP10, KDM6A, DCT, RPN2, MITF, NHS, RNASET2,
TJP2, TNIK, STK39, FBXW12, MXI1, AP1S2, TXN, ITPR1, C14orf132, ACTA2, CAPZB, FCMR, ABCG1, CCNG1, DCAF7, PPL, NADK, PTGIS, QPRT, SOCS1, CTNNAL1, LZTS1, SEMA3C, RTN1, IDH1,
ROBO1, TNS3, NDFIP1, KDM5A, PABPC3, ITGA4, BRD3, DMXL2, CDK18, CIZ1, CHRNA3, MED15, OAT, TRIM14, MRTFB, COMT, POLR1D, TWIST1, PFKL, SH3TC1, SNHG32, SLC37A4, LY86, DES

Set: POLE3
polymerase (DNA directed), epsilon 3, accessory subunit. POLE3 is a histone-fold protein that interacts with other histone-fold proteins to bind DNA in a sequence-independent manner. These histone-fold protein dimers combine within larger enzymatic complexes for DNA transcription, replication, and packaging.[supplied by OMIM, Apr 2004] (NCBI Entrez Gene Database, 54107)
Link: https://ncbi.nlm.nih.gov/gene/54107
